# SIRT2

Organism: Homo sapiens
Source: Harmonizome dataset LINCS L1000 CMAP CRISPR Knockout Consensus Signatures
Set type: gene perturbation
Association: gene-gene associations by differential expression of gene A following perturbation of gene B
Measurement: gene expression by L1000 assay

sirtuin 2. This gene encodes a member of the sirtuin family of proteins, homologs to the yeast Sir2 protein. Members of the sirtuin family are characterized by a sirtuin core domain and grouped into four classes. The functions of human sirtuins have not yet been determined; however, yeast sirtuin proteins are known to regulate epigenetic gene silencing and suppress recombination of rDNA. Studies suggest that the human sirtuins may function as intracellular regulatory proteins with mono-ADP-ribosyltransferase activity. The protein encoded by this gene is included in class I of the sirtuin family. Several transcript variants are resulted from alternative splicing of this gene. [provided by RefSeq, Jul 2010] (NCBI Entrez Gene Database, 22933)

Increased expression (250):
CHAC1, CXCL8, ANXA1, IFI27, IFIT1, CSTA, MAL, SGCE, S100A9, RGCC, LCN2, G0S2, CCND1, S100A2, CPE, CITED2, TFRC, ASPH, HSPA1A, DEFB1, ADIRF, FABP5, HSPB8, ISG15, GPRC5A,
MX1, RNASET2, CRYAB, IFI44, CCL20, TM4SF1, CFD, TRIM22, CDKN1A, TRAM1, STC1, SMS, SNHG32, CAV2, F2RL1, ID3, EAPP, HIGD1A, DDIT3, SLPI, H2AC6, IFI44L, DHRS2, EVI2A, RIPK2,
GULP1, SKAP2, IFIT3, IFI6, CSRP2, EMP1, LGALS3BP, LYPD1, HSPA8, COX7A1, CEMIP, BTF3P11, CAB39, PPP1R3C, SERPINA5, TSPAN8, LCP1, SST, DKK1, BAG2, C2CD2, CXCL2, HMGCS1, PMAIP1, NIBAN1,
DHRS9, DAZAP2, DNAJB9, SNAI2, STON1, ATP6V0B, HERC6, TNFRSF12A, LTBP1, ATF3, CDC42, GTF2B, HDAC9, RABGGTB, HSPD1, TFPI, SKIC8, SPRR2B, GSTM3, MAP1LC3B, MPO, DCTN4, RGS10, UBE2B, ARHGEF6,
AKR1C2, GPC3, JPT1, COL15A1, MNAT1, YPEL5, FZD6, LY96, TUBA4A, SERPINB8, CLIC5, CAMK2N1, SP110, SEMA3A, SLC38A1, LAMA3, SERPINB1, PRR4, INHBB, CCNG1, HSPH1, STK17A, IL1R1, ICAM1, FRS2,
EPS8, LPAR6, CXCL1, ARHGAP15, STK39, CLEC3B, SLC38A2, SKP1, MALL, ASNS, NDUFB5, IL6ST, IGFBP6, RAB1A, SELENOP, HSPE1, AP1S1, RSL1D1, CLEC2B, PLAU, CCT2, SP100, ISG20, CNTN1, PDCD10,
RSL24D1, CAV1, OSMR, UBE2L6, CCK, UPP1, BID, WTAP, STC2, PPP2R3C, EMP2, BCAT1, MRPL18, DOK5, NRN1, DMAC2L, BCAS2, FGF13, MARCHF5, SLC35E3, ALDH1A3, AKR1C1, PLSCR1, SPINK5, SPATS2L,
RPS27L, PEG10, SLC35G2, THBS2, SPRR1A, MMD, CFB, ZNF395, CRK, GMDS, BTG3, NMD3, DNAJA1, TMEM47, IL1R2, RALB, NEDD4, FOLR1, MDFIC, EXOC5, IDI1, IFIT5, ELOC, PHLDA2, PPA1,
HMGA1, MYO1C, GCNT3, MECOM, EIF5, SPRR3, IER5, RARRES2, TFPI2, ELF1, NFU1, BCL10, ARHGAP29, ESD, DPP4, IRF1, MCUR1, ITIH5, CLU, PPL, KCNK1, PLLP, ZFAND1, PPDPF, AP3S1,
CEBPB, YIPF5, CLTB, CD99, CEL, ANXA4, STAM, TGFBR2, CASP4, GJA1, C1QBP, SNAP25, CCNC, VSNL1, KLK10, EIF1B, PEX2, SERINC1, CAPZA2, TBL1XR1, NEU1, SLC16A4, CSNK2B, CFH, PLIN3

Decreased expression (250):
TUBB6, MAP7, CDC25B, HPGD, RRBP1, PTCH1, DAPK1, APMAP, CPS1, GRIA2, LGR5, KLRK1, FBP1, CHI3L1, SRC, LGALS1, CCL5, SIDT2, LRIG1, NFATC3, GATA3, CYP2A6, ESR1, ELAPOR1, TFF3,
SLC23A2, GZMB, SFRP1, NKG7, MLPH, XIC, F12, P4HB, CYP3A4, SLCO1B3, GUSB, SPP1, CROCCP2, HDAC6, SCGB1D2, DACH1, LIG1, NES, HYOU1, CACNA1D, SOX11, FBXO11, HMG20B, IARS2, SAMSN1,
CD8A, RXRA, ECHDC2, PLCB3, BCHE, SCGB2A2, TFF1, ICMT, NUSAP1, ASPN, FANCL, C9, TRAF5, GGA1, ELP1, TLE4, CPB1, TMSB15A, CYP2C9, CSF2RB, EFNB2, RAD23B, SLCO4A1, ANKRD10, GZMH,
PNPLA6, RALGDS, ZDHHC11, FCGBP, VPS16, OLFM4, DEFA5, NTS, CYP2C8, PDGFRA, EPHB2, CYP2E1, FGFR3, ANXA6, IGFBP2, ACADVL, HGSNAT, INSM1, GYS2, KLRF1, LECT2, CD9, GANAB, NUCB1, MAP3K5,
PBX1, MSN, CYP1A2, KLRD1, HLA-DQA1, SEC16A, SPEN, TGFB1I1, TTC38, FARP1, AKT1, MFAP2, TRAPPC3, EML3, GNLY, PRF1, ATP8A1, BASP1, ADH6, CYP2B6, PCSK1, ALDH1A2, MBL2, LMNB2, EPB41L4B,
TIMM17B, LGR4, DYNC1H1, MAGEA4, NFASC, CHIC2, KCND3, TGM2, CCR1, SULT2A1, SLC27A5, MLEC, TBC1D4, CSAD, WEE1, MTA1, IGFBP1, RNASE1, DMPK, LRBA, FOXM1, OBSL1, ABCC10, LONP2, TCIM,
ANGPTL3, SLC2A2, WT1, IDH3B, FOXE1, C2CD5, NOVA1, SNRNP70, ENO2, PON3, ARHGDIB, GSAP, MMP9, PTK7, NR1I2, CBR4, CYP4A11, BCOR, CYP4F3, NOP53, GZMA, IL2RB, CST7, SLC27A2, UGT2B15,
PHF1, RPA1, UBR4, MTMR11, IGFBP4, ATG4B, NUCKS1, TRIM44, APOF, KLRC3, MTTP, HMGCS2, KIF20A, SLC22A1, ZBTB38, ATF5, PLA2G7, E2F2, MAGED1, EPHX2, RBM6, LONP1, GUCY1A1, FEN1, TRRAP,
NANOG, ADH1C, PRAME, MYH3, OGFOD3, HSD17B6, NETO2, DPYSL3, DIO1, MCOLN1, USP32P2, GPR18, ACTN1, GRAMD1C, PACSIN3, AGR2, CFHR4, POU2AF1, REG3A, UGT2B4, KANK2, KHK, PDHX, GABRP, GOLM1,
SLC38A4, FMO3, PLAT, TMEM158, KCNMB1, ZBTB20, GCLC, PIN1, ZNF518A, SEMA4C, TCN1, PTPRD, DLK1, MTR, RAB38, DYNC1LI2, RETREG3, AZGP1, CRHBP, EPCAM, DDX17, PCCB, NCOR1, CHD4, PSMD3

Link: https://ncbi.nlm.nih.gov/gene/22933
